Gene set: AD-18-XC14_0.1uM
Species: Homo sapiens
Database: Harmonizome dataset NIBR DRUG-seq U2OS MoA Box Gene Expression Profiles
Description: Dose=0.1uM, 10-Deazaaminopterin, Folate Antagonists targeting FOLR1 (Novartis, 100516)
Link: https://pubchem.ncbi.nlm.nih.gov/compound/100516
Set type: drug perturbation
Association: gene-drug perturbation associations by differential expression of gene following drug perturbation
Measurement: gene expression by RNA-seq

Increased expression (215):
IMPDH2, LCE1C, IL18, KRT17, RACK1, SUGCT, MT1E, MT2A, CCN2, EEF1D, CCL4L2, CDPF1, TREM2, CD44, S100A2, POLR1D, SSR3, RPL19, TP53I3, AMIGO2, RPS4X, RPL37, KRTAP2-3, C19orf33, LGALS7B,
GDF15, NME1-NME2, RPLP2, RPP25L, RPL28, PFDN5, RPL32, S100A6, UBA52, RPS2, CHURC1-FNTB, BCL2L1, RPL39L, RPS15, RPL7A, RPLP1, ATP5MC2, RPL13A, ACTG1, SYTL3, MIMS2, GRHL3, SLC25A5, ALOX5, LCE1E,
RPS9, FRMD6, COX6B1, TSTD1, CCL4, MRPL13, CCDC85B, LCE1B, IER3, SLC25A3, SSR4, ZNF581, INSL4, TMEM119, NECTIN4, TMEM258, BLOC1S1, CLMB, ERGIC3, KISS1, C5orf46, VIM, SLAMF9, RPS11, MMP24OS,
RPL8, CCL3L1, CSTB, SAC3D1, SLC25A6, TRIP6, SERPINE1, MICALL1, FGF5, RPL3, RPL38, ZNF593, PRDX5, RPS5, NOP53, SLC52A1, RPL41, KRT34, IFI27L2, TAF10, ZG16B, MDK, EPHA2, PQBP1, RPS19,
RPL9, CD3D, CREB5, KIF17, SNX5, STARD10, CRYBG2, CMBL, RPL15, SLC25A37, TMSB10, RPS27L, GREB1, EIF3D, EIF3K, PCLO, RPL35A, PDLIM1, RAMP2, UBE2Z, HRNR, RPL34, CCDC148, KANK3, UBXN1,
MYL6B, RSL24D1, ALKBH7, PRNP, DGKA, PMEPA1, TRAF1, EEF1B2, CCDC142, GSTO1, FHL2, HCFC1R1, HLA-E, PADI4, BAX, LRATD1, SMIM29, TLCD5, POLD4, HPCAL1, RPS3, PLK3, SULF2, MAFF, PHC2,
GLRX, RPS13, CSF2, MYEOV, RPS24, TIMP1, HMGA1, LAMA1, FDXR, LSM11, CACNA2D4, LETMD1, CTNNBIP1, EPHA4, CSKMT, APEX1, KDM5B, CST5, RPS16, GAPDH, ITM2C, NUDT8, RAD51C, FXYD2, CYSRT1,
UXT, ESM1, MYL2, PLLP, HIGD2A, NENF, PPP3CA, CRYAB, TNIP1, SAT2, COQ8A, IL11, EIF3H, MYL12B, SACK1H, TIMM8A, RPLP0, CSNK2B, SMAGP, C8orf82, TRPT1, EGFL7, OSCAR, RFNG, NCF2,
NPC2, RPS18, DNPH1, WBP1, SNAI3, CKM, CATSPER1, CLDN1, OST4, RPL18, TCEAL7, CASP4, GSTK1, MYL12A, DMAC2L

Decreased expression (241):
DHRS2, PIF1, SCD, HSPA1A, CDC20, TACC3, KIF20A, MAGED1, TUBB4B, SREBF1, DNAJA1, TPM1, JPT1, HDGF, EWSR1, XRCC6, CDKN3, CENPF, NUP62, SRSF2, PSRC1, CHD4, FASN, SERPINH1, DDIT4,
KIF2C, DNAJB1, NOP56, BIRC5, KRT10, ESPL1, CXCL14, SRSF7, PLCXD1, FADS2, MCM3, CCNB2, TROAP, LMBR1, RRM2, ITGAE, AURKA, ZNF749, PRPF31, PDXK, XPO1, HNRNPA2B1, CCNB1, PRAME, NUDC,
FUS, KPNA2, TPI1, POLR2L, TMSB4X, CDCA2, KPNB1, RBM14-RBM4, HMGCS1, AP1M2, EBNA1BP2, SLC12A7, CDCA3, CCT7, UBE2C, PTOV1, MAB21L4, DNAJC5, PIKFYVE, GNB1, USP22, CSE1L, KAT14, THY1, HSPA5,
LMNB2, VCP, TBCD, TUBB, CDCA8, DAXX, HNRNPD, SIVA1, ARID1A, KIF4A, DTYMK, MCM5, HCFC1, PSMD8, SFPQ, STARD8, TRA2B, ASPM, DEF8, JTB, HMMR, HJURP, UBE2J2, HMGB2, KNSTRN,
TCF25, EIF5, KIF18B, HSP90AA1, MCM7, HACD3, KIF22, TPX2, FBXO5, EGLN2, AHSA1, TMPO, PRDX1, TOP2A, ARF3, UBAP2L, DHX9, ZNF281, MRFAP1, TARDBP, USP5, DLGAP5, SRRT, PIMREG, HSP90AB1,
FDFT1, CBX2, RRP36, JMJD6, BMP4, SH3D19, MTCH1, LPIN1, SMAD6, PSMC3, RSRC2, RPL22L1, ADNP, ENO1, MTHFD1, LINC02762, CANT1, GTSE1, POLR2F, UBL4A, SUN2, KTN1, UBA1, RANGAP1, HP1BP3,
DYNLL1, PLK1, CNOT1, LDHA, SMG9, MELK, SKA2, HNRNPAB, IRS1, KNL1, TNIK, SF3B3, DNMT1, CSDE1, GPR107, TAF15, AURKB, BAZ1B, POLR2J, TNS3, PACSIN2, MKI67, ACO1, CSNK2A2, HUWE1,
TRAIP, HNRNPM, CLPTM1L, PRPF19, HDGFL2, CENPM, NEK6, MRPS34, INCENP, KIF11, SNRNP70, AFG3L2, KIF5B, BRD2, SHC1, VPS72, HNRNPDL, DSTYK, HSP90B1, TRMU, PRC1, THRAP3, UBE2V2, ID1, CCDC12,
UBE2L3, NCOR1, ANP32B, SPAG5, ARL6IP1, EFTUD2, CRKL, CEP55, DHCR7, EFNA1, PSMD2, GFM2, SOCS3, LRPAP1, POLE, SEPHS1, SACK1D, ARHGAP11A, GCNT1, TRIM27, PGK1, UBE2S, MTDH, ASXL1, AP2M1,
SNRPB, SPTAN1, PPP4R2, AKIRIN1, TFDP1, IMMP1L, CLIC4, CAMK2G, DHCR24, TXNDC5, CDC42BPA, RBM39, PXMP2, TIPE1, EIF3C, GADD45B
